Organism: Mus musculus
Source: Enrichr library Gene Perturbations from GEO
Set type: genes differentially expressed after knockdown, knockout, mutation or overexpression of the named gene
Resource: http://www.ncbi.nlm.nih.gov/geo/

Up-regulated or higher (209):
Or5w16 Prl7d1 H2-Aa Scand1 D330041H03Rik Chst11 Ces2c Maged2 Dad1 Bmyc Or4a73 Tubb2a Padi2 Cd300ld5 Or13a27 Serpinb12 Defb5 Or5m11b Gm12618 Or4f14 Or6c70 Scmh1 Gm7367 Igh-VJ558 Erdr1x
Klk1b11 Smagp Pgls Defb3 Rhob Mir23b Med29 Ddx3y Smim26 Fcrl1 Serpina1c Fcna St3gal5 Npl St14 Gm9805 Efr3b Coxfa4 Cd34 Postn Slc40a1 Tuba3b Mfsd6 Rpa3 Ndrg1
Vmn1r35 Ctla2a Acss1 Cmbl Gprc5b Lrrc27 Wfdc17 Cela3b Krtap13-20 Tmem60 Fat3 Kdm5d Gdf3 H2bc4 Tmem267 Rnu2-10 Grik2 Tubb6 Slc46a1 Cd28 Arsb Rnu5g Dkk2 Ephx1 Psg28
Ankrd13b Abcb4 Galnt12 Rtn4rl1 Rny1 Gpx3 Tstd2 Uty Lrfn3 Pdgfb Gask1b Cnrip1 Hmga1b Hyal1 Igfbp5 Or8g30 Zfp449 Zp3r Naa11 Tubb2a-ps2 Pacrg Lat Myc Nudt2 H4c11
Slco2b1 Tbc1d2 Cadm1 Emp1 Cacna1a Adamts1 Fn1 Dcstamp Vmn2r93 Or7g35 Ptchd1 Igf1r Or8g2 Or4k48 Pdgfa Vmn1r232 Rps8 Jup Gas6 Itgax Vmn1r21 Ndufb4 Or5v1 Bbln Asb10
Zfp462 Clvs1 Sox4 Emp2 Cyp2c39 Serpinb1c Tox2 Nes Cdk18 Fam110c Zbed3 Ssxb8 Gm9911 Vmn2r77 Vmn2r78 S1pr1 2900092C05Rik Klf12 Tspan7 Gpr157 Trgv4 Adss1 Eif2s3y Tcp11x2 Or10j7
Plekhh2 Tacc2 Tspan13 Rpl10a Or7a42 Il1rl1 Or5m11 H3c7 Nobox Fbxw26 Tnfsf13 Rny3 Mir205 Mgst3 Mir27b Copz2 Ssxb3 Erf Or5an1 Hoxc9 Otud7b Vmn1r4 Vmn1r33 Or1j11 AY036118
Rps10 Or4c31 Mir181a-1 Rasgrp3 Mir24-1 Pacc1 Plau Hectd2 Nicol1 Oog3 Vmn2r99 Ccn3 Cdkn2a Neo1 Higd2a Pmp22 Actr3b Or8h9 Chst9 Dnajb4 Mn1 Gng10 Hdac9 Lamb2 Ank
Or5h17 Plxna4 Tubb2b Trem2 Clstn1 Dag1 Tmem254 Or10d4b Or5b124

Down-regulated or lower (391):
Marcksl1 Tgfbi Lilra6 Ppargc1b Il1a Plekhg1 Clec2d Emb Tgm2 Naaa H2-K1 Abca1 Nqo1 Gbp7 Ifi44 Nampt Isg15 Gria2 Parp14 Luzp2 Alox5ap Gpr84 Fcgr4 Emilin2 Rad51ap1
Siglece Mcm4 Ms4a6b Csprs 4930433I11Rik H2bc3 Slc31a2 Cenpe Inhba G530011O06Rik Ifi213 Clec9a Sh2d1b1 Nuf2 Rnf217 Gbp5 Clec2g Tfrc H2-T22 Vmn1r6 F7 Mir362 Atp8b4 Snord82 Fpr1
F630111L10Rik Gbp9 Spag5 Abcc5 Itgal Adgre4 H2-M2 Tnr Zfp931 Acp3 Mlkl Samd9l Ncan Zfp229 Grk3 Neil3 Olr1 Ccl5 Clec4a3 Tspan32 Mcm5 Ptges Fas Zdhhc2 Atrnl1
Slf1 Rbms3 Ly6i Gml2 Lpcat2 AB124611 Nlrc4 Tspan6 Akr1b8 Stat1 Rrm1 Mir223 Gvin-ps3 Il1b Slfn5 Dhfr Acp5 Gbp8 Melk Hmgn5 Trim12a Epsti1 Ms4a6c Nfkbia LOC100038947
Shcbp1 Brip1 Pakap Skil Ms4a4a Oas1b Kcnn3 Alox5 Scrg1 Lhfpl3 Tchh Met Casp8ap2 Cmpk2 Lox Atad2 Rnd3 Gpsm2 Ca13 Pilrb1 Ect2 Cpne8 P2ry14 Ptgir Pdgfra
Irak3 Mcm7 Plp1 Irgm1 Gsap Gbp11 Tnip3 Tmem176b Lmnb1 Marveld1 Tagap Cxcl2 Pilrb2 Mup6 Cntn1 Pclaf Ptgs2 Or1j21 Zfp455 Pld4 Iigp1b Iqgap2 Ly75 C1ra Flvcr2
Glrx Cd80 Xist E2f8 Gfod1 Ifi27l2a Zfp971 Clec4a1 Ccr5 Tlr2 Rigi Slfn8 Ikbke Slfn10 Sp100 Xdh Pilra Ifi203 Cfp Cd244a Lrrn1 Lgals9 Gpm6a Chaf1a Ppfibp2
Or11g2 Bub1b Oasl2 Ugt8a Atp1b2 Gbp6 Ebi3 Mgst2 Ctsk Mir680-1 Slc27a6 Dhx58 Plcb1 Bcas1 Cmklr1 Enpp4 Marco Pla2g7 Serpinb2 Slfn2 Irf7 Tent5a Il4 Gm7609 Lcn2
Anln Mmp14 Ifi205 Ptn Mx2 Adar Fry Birc3 Gm12250 Clec5a Mx1 H2-Q6 Map2 Fabp7 Map4k1 Knl1 2410024N13Rik Iigp1c Neurl3 Hells Ptprz1 Gvin-ps5 Xaf1 H2-Q5 Gpm6b
Ifit3 Acod1 Aif1 Clec4a2 Raet1a Chek1 Ckap2l H2-T24 Spaca6 Ralgds Ifih1 Ms4a4c Macroh2a2 Zbp1 Usp1 Ccrl2 Ifit1 Kntc1 Naip1 Lce1i Apoc2 Ide N4bp1 BC061237 Cxcl10
Rtp4 Shc3 Bub1 H2-Q8 Nfkbiz Uhrf1 Scd1 Gsta3 Clec4n Dock5 Ccnb1 Parp12 Sgms2 Cbx5 Blm Enpp5 Cxcl3 Ceacam19 Tcstv2c Prkar2b D17H6S56E-5 Gbp4 Siglec1 Xrcc5 Fignl1
Bst1 Rgl1 Pnp Arl5c Gda Helz2 Olig1 BC094916 Prim1 Cp Ifit2 Trim30a Hp Vmn2r86 Ccne2 Slfn3 Stap2 Cgas Trmt13 Foxf2 Mmp8 Ccna2 Usp18 C3 Cd59a
Slc6a12 Acsl1 Pole Sema4a Ly6e Cenpq Adgre1 Trim80 Il2rg Ifit3b Tasl2 Rap1a Ifi211 Tmem38b Rtn1 Mcemp1 Stat2 Mastl Oas3 Fgr Zfp1006 Cyria Morc3 Cd300lf Herc6
Fcgr1 C1rb Cav1 Irf9 Clec4e Ednrb AW112010 Cx3cr1 Cfb Fpr2 Casp4 Mmp9 Slamf7 Dtx3l Eya1 Sparcl1 Capns2 Trim30d Mid1 Saa3 Rsad2 F10 Mir146 Oas1a Lgals3bp
Ifi208 Edil3 Gbp3 Tnf Gdap10 Ifi209 Smpdl3b IL1F9 Gpr141 Gbe1 Tlr8 Mki67 Slco4a1 Rnf213 Bst2 Ddx60 Ifitm3 Snora19 Rbpms Gbp2 Oas2 Aoah Myo6 Zfp1008 Phf11a
Ifi47 Dck Trim29 Gm5424 Npy Chil3 Dennd3 Rassf4 Tmem176a Zc3h12c Phf11d Pde7b Slc13a3 Phf11c Eif2ak2 Nnt

Set: Tlr4 KO mouse GSE18602 sample 2372
Study: GSE18602
